Gene set: BRD-K34363599_-666_MCF7_24.0_h_10.0_um
Species: Homo sapiens
Database: Harmonizome dataset LINCS L1000 CMAP Signatures of Differentially Expressed Genes for Small Molecules
Set type: small molecule perturbation
Association: gene-small molecule associations by differential expression of gene following small molecule perturbation
Measurement: gene expression by L1000 assay

Increased expression (87):
A2M ADA ADM ALB ANXA1 ARHGEF2 ARMCX2 ASNS ASPN ATF3 ATF4 ATP11B BTG1 CBS CCNG2 CD93 CDKN1A COL11A1 CYTIP DCAF10 DDIT3 DDIT4 DOK5 DUSP4 EDN1
GADD45A GFPT1 GPNMB H2AC6 H2BC21 HBP1 HERPUD1 HLA-E HMOX1 HSPA13 IFRD1 IGFBP3 KDM3A KRT23 LCN2 LPAR6 MAN2A1 MFAP5 MME MMP11 MMP2 MXRA5 NFIL3 NIBAN1 NPTX2
NUPR1 OLFM4 PCK2 PECAM1 PHGDH PLIN2 RAP1GAP RCBTB2 RGCC RGS1 RGS16 RGS5 RTN2 SARS1 SAT1 SCGB2A1 SELENOP SERPINB1 SLC7A11 SNAI2 SPON2 SPRY1 ST6GALNAC5 STC2 STK38
SULF1 TFAP2A TMEM158 TRAPPC6A TRD TRDV3 TSC22D3 VAT1 WIPI1 XIST YPEL5 ZNF91

Decreased expression (125):
ACOT7 ALDOA ARL6IP1 ARPC4 ASF1B AURKA B3GNT1 BIRC5 BRCA1 BUB1 CCL19 CCNA2 CDC25A CDC42 CDC6 CDCA8 CDK1 CDKN3 CENPA CENPM CENPN CHEK2 CHPT1 CIT CKS2
CMC2 CSRP1 CXCL12 CXCL13 DBF4 DHCR7 DLGAP5 DNAJB1 DNAJC9 DTL EBP EFHD2 ENO1 FANCI FASN FEN1 FOXM1 GINS1 GINS2 GPI GRWD1 H2AX HOXC6 HSPA14 ICMT
IDI1 KIF14 KIF20A KIF2C LIG1 LMNB1 LTF MAD2L1 MCM10 MCM5 MCM7 ME1 MELK MKI67 MLEC MYBL2 MYCBP NCAPG2 NCAPH NDRG2 NEK2 NETO2 NMB NR2F2 NUDT1
ORC6 PARP2 PBK PCLAF PCNA PLK1 PNP POLA2 POLE2 POP4 PPIF PPIH PRC1 PRMT1 PTGDS PTTG1 RAB5C RACGAP1 RFC2 RFC3 RFC4 RFC5 RPA3 RRM2 SCD
SFN SHCBP1 SKIC8 SNRNP25 SNRPD1 SPAG5 SRSF6 STMN1 STRA13 SUV39H1 TACC3 TFRC TK1 TMPO TOP2A TPX2 TRIP13 TSPAN13 TSPYL5 TUBB4B TYMS UBE2C UBE2S VRK1 ZWINT
